Organism: Homo sapiens
Source: Enrichr library LINCS L1000 Chem Pert
Set type: genes differentially expressed after treatment with a drug or compound
Resource: https://clue.io/

Up-regulated or higher (25):
- AMZ2 (archaelysin family metallopeptidase 2)
- CAPN3 (calpain 3)
- CDADC1 (cytidine and dCMP deaminase domain containing 1)
- CDC42EP1 (CDC42 effector protein 1)
- COPS7B (COP9 signalosome subunit 7B)
- COPS8 (COP9 signalosome subunit 8)
- DSG2 (desmoglein 2)
- EPB41L1 (erythrocyte membrane protein band 4.1 like 1)
- GABRP (gamma-aminobutyric acid type A receptor subunit pi)
- GAL (galanin and GMAP prepropeptide)
- GRM8 (glutamate metabotropic receptor 8)
- LAX1 (lymphocyte transmembrane adaptor 1)
- LBR (lamin B receptor)
- LMF2 (lipase maturation factor 2)
- NAXD (NAD(P)HX dehydratase)
- PLXNB2 (plexin B2)
- POU4F3 (POU class 4 homeobox 3)
- PRDM2 (PR/SET domain 2)
- PSD4 (pleckstrin and Sec7 domain containing 4)
- PTGER4 (prostaglandin E receptor 4)
- PTMA (prothymosin alpha)
- RPL23AP7 (ribosomal protein L23a pseudogene 7)
- SMC1A (structural maintenance of chromosomes 1A)
- TEX264 (testis expressed 264, ER-phagy receptor)
- ZC3H7B (zinc finger CCCH-type containing 7B)

Down-regulated or lower (33):
- KAT7 (lysine acetyltransferase 7)
- CHM (CHM Rab escort protein)
- ADCK2 (aarF domain containing kinase 2)
- AGRN (agrin)
- TIMM17B (translocase of inner mitochondrial membrane 17B)
- ZNF148 (zinc finger protein 148)
- TCF20 (transcription factor 20)
- BAD (BCL2 associated agonist of cell death)
- KHDRBS3 (KH RNA binding domain containing, signal transduction associated 3)
- WASHC3 (WASH complex subunit 3)
- SYDE1 (synapse defective Rho GTPase activating protein 1)
- ALG12 (ALG12 alpha-1,6-mannosyltransferase)
- CELSR3 (cadherin EGF LAG seven-pass G-type receptor 3)
- IL16 (interleukin 16)
- CLDN14 (claudin 14)
- LSM14A (LSM14A mRNA processing body assembly factor)
- P2RY2 (purinergic receptor P2Y2)
- CDC14A (cell division cycle 14A)
- CYP51A1 (cytochrome P450 family 51 subfamily A member 1)
- BCL2L10 (BCL2 like 10)
- CLN8 (CLN8 transmembrane ER and ERGIC protein)
- G3BP1 (G3BP stress granule assembly factor 1)
- APOE (apolipoprotein E)
- PAFAH1B1 (platelet activating factor acetylhydrolase 1b regulatory subunit 1)
- CDC16 (cell division cycle 16)
- ADD3 (adducin 3)
- AMD1 (adenosylmethionine decarboxylase 1)
- SUB1 (SUB1 regulator of transcription)
- PRY (PTPN13 like Y-linked)
- LILRB3 (leukocyte immunoglobulin like receptor B3)
- LINC00588 (long independently transcribed non-coding RNA 588)
- CNMD (chondromodulin)
- GATA3 (GATA binding protein 3)

Gene set: CPC013 ASC 24H-BRD-K74623475-10.0
